vinpocetine-7213
Homo sapiens, Harmonizome dataset CMAP Signatures of Differentially Expressed Genes for Small Molecules

Set type: small molecule perturbation
Association: gene-small molecule associations by differential expression of gene following small molecule perturbation
Measurement: gene expression by microarray

Increased expression (99):
PPP1R3A NCAM1 CPED1 CACNG5 TMEM63A BAZ1B SLC6A6 ADAMTS7 NEK9 LIG4 CSHL1 KCNE2 LGALS9 SH3GL3 MFAP5 PCDHA9 GLRA1 CST4 EML3 SERPINA1 PEX5 BCAP29 ZNF821 MASP2 IFT122
PGGHG SOCS3 SPACA9 SMAD5 EXOSC1 HP ARVCF HR STIM1 ZNF407 PTPN7 AFDN GABRR2 NKTR PLA2G1B RGS12 CHRM3 ATP1A3 NFX1 ZNF385D BLTP1 HEG1 NALF1 LIMK1 AP5Z1
THOC5 SNRNP200 MPP3 EML2 MAGEA5P PARD6B IFNA16 ARSD CDKN2A ZCCHC24 MAFF ST8SIA3 LLGL1 ZNF516 PIP5K1A TAPBP KLRD1 PTCH2 CD53 CACNA1I ETV5 RCHY1 CRTC1 EGFL7 PBOV1
BTN2A2 IFT54 TCP11L1 MGAT3 CCL8 COL14A1 HDGFL3 ARHGAP35 RUNDC3A MARK4 TIMELESS AMH AK2 DOK2 NOD1 AQP3 DLX2 CD58 MMP16 HSPB3 ATOSB SDC3 HNF4A SAP30

Decreased expression (99):
PPP1R3C, SOX3, MLLT11, EGLN3, TRAPPC14, TRPM4, ELOVL4, TK1, MINDY3, TRAF2, PGP, PNPLA6, ENC1, SLC22A5, CIRSR, ZNF268, ZNF8, IREB2, SPINK4, PYCR3, DBNDD1, KPTN, TIMM17B, CLN6, PIN1,
MMP9, NME6, GATB, PP14571, BMERB1, TRMU, TEP1, SEC61A2, ZNF250, SNAPC2, CNKSR1, RGS19, MRPL52, LIN7B, MORC3, OPA3, AIRIM, TBL1XR1, NRSN2, DCAF17, MON1B, MEIS1, TMEM115, PPP4R3B, ZNF226,
ZFP69B, C1orf159, MAST3, TOPORS, MXD3, CTNNBIP1, AHR, IPPK, OR7E156P, GABPA, ZNF492, TM7SF3, KAT2A, UFSP2, LZTFL1, PCBP4, LRP3, FGGY, KLHL26, LRRC20, HS1BP3, TTC23, ABCA11P, RNF31, SGK1,
ETAA1, GCA, DTWD1, RBL1, GSTT1, TRMT2A, POLR3F, IL4R, RIPK4, TESK2, KIZ, FZD4, ZNF189, ZNF211, MAGEH1, PLD2, PILRB, EDEM2, ULBP2, INPP5E, TLN1, CENPT, ZNF574, ROBO1
